Organism: Homo sapiens
Source: Harmonizome dataset Tahoe Therapeutics Tahoe 100M Perturbation Atlas
Set type: drug perturbation
Association: gene-drug perturbation associations by differential expression of gene following drug perturbation
Measurement: gene expression by RNA-seq

Increased expression (100):
HSP90B1, SCD, DSCAM, AHNAK, CANX, RBM39, HSPA5, TXNRD1, SLC7A11, OGA, P4HB, GFPT1, CTNND1, ZFAND3, SETD5, TMEM41B, PRELID2, ERBIN, SEC31A, LRBA, TMTC2, EXOC6B, PUM1, COPB1, YWHAZ,
EZR, VCL, GBE1, PJA2, PDIA3, KDM4C, PCBP2, ARHGEF12, RARS1, TM9SF3, TMF1, WDR26, TNFRSF10B, GOLGA4, JMJD1C, ZNF292, ASNS, N4BP2L2, RAB1A, NIPBL, BIRC6, NF1, YME1L1, STRN3, HSPA9,
WDFY3, USP34, MED13L, CSNK1A1, SEC24D, AFF4, SREBF2, AKAP9, RBBP6, PPP2R2A, MBD5, SUCO, WAC, SENP6, CDC42BPA, SFPQ, SETX, MED13, SMC5, ZNF207, SCFD1, BBX, ARL5B, TOR1AIP2, CD2AP,
GOLGB1, CSDE1, ANXA2, VMP1, TNKS, CCNL1, EIF4B, LCOR, SREK1, GARS1, YEATS2, WNK1, UBR3, RAB5A, RAPGEF2, CNOT2, CTNNA1, UBR5, SEC63, GPHN, PPP1CB, PAPOLA, BRWD3, TPR, SOS1

Decreased expression (100):
PTMA, NDRG1, TMSB10, HSP90AA1, GAPDH, RPL35A, TPT1, RPS6, MT2A, EGR1, RPS8, RRM2, RPS19, RPL37A, POTEF, INTS6, TOP2A, HMGA2, S100A9, FTL, ERRFI1, S100A10, HMGA1, RPL36, RPL26,
ACTG1, RPS3, RPS21, ENO1, RPL31, NUCKS1, WWOX, CTBP2, RPLP1, RPS12, RPLP2, VEGFA, SLC25A37, RPL32, FAT1, IFITM3, TPI1, RPL34, RPS13, MIDN, CADPS, SLCO1B3-SLCO1B7, RPL7A, SLCO4A1, PHLDA1,
SLC2A3, NAP1L1, RPL8, HPCAL1, RPS15, TUBA1B, TUBB4B, HELLS, TNS4, ENO2, MKI67, RPL28, DCBLD2, RPL12, BACE2, TUBB, LMNA, CCND1, PFKFB4, PKM, RPS24, RPL19, SLC2A1, HMGB1, DCAF7,
RPS27, HLA-B, ITGB4, KRT19, RPS20, RPS11, RPS23, SNX14, ARL6IP1, RCC1, RPL38, RPL11, RPL5, RPL23, SHB, RPL27, RPL35, ESYT2, RPS14, RPL18, BZW2, PALD1, MSI2, NAV2, SLC5A3

Gene set: Clobetasol propionate_HCT15
Clobetasol propionate perturbation in HCT15 cell line (Tahoe Therapeutics)
